Organism: Mus musculus
Source: Enrichr library SysMyo Muscle Gene Sets
Set type: genes differentially expressed in disease samples or models against controls
Resource: http://sys-myo.rhcloud.com/

Down-regulated or lower (300):
Coro1b, Tcf19, Ccnb2, Naa38, S100a6, Trim28, Lsm2, Haus3, Birc5, Pdpn, Chst2, Trim37, Pimreg, Ptbp3, Nop58, Mcm5, Col4a1, Cdc25c, Dmp1, Srxn1, Bnip3l, Calm2, Tap1, Brca2, Aurka,
Dlx1, Ccnd1, Ctcf, Snai2, Tnc, Klf10, Errfi1, G0s2, Lbr, Ptpn9, Fgd1, Kif2c, Serp1, Ptgs1, Sdc1, Rhoc, Smad7, Odf2, Tubb5, Tmod3, Lsm3, Dck, Gm7846, Tsku, Cdt1,
Nde1, Nup85, Prc1, Rpa1, Fads1, Spdl1, Ezr, Kif11, Nusap1, Abcb1b, Ssrp1, 2610524H06Rik, Gtse1, Arl14ep, Trip13, Cdr2, Mapk3, S100a10, Dlx2, Dnmt1, Spag5, Kcnk2, Ddr2, Gm7809, D030056L22Rik,
Chek1, Rhou, Prim2, Fam91a1, Rbl1, Fam171a1, Gart, Nucks1, Epha2, Slbp, Gtf3a, Id2, Rrm2, Cenpa, Eps8, Rcc2, Gja1, Emp1, Eftud2, Capg, Basp1, Ncaph, P4hb, Pabpc1, Has2,
Cdca5, Phc2, Ect2, H2ax, Csf1, Smc2, Arl6ip1, Dok1, Glipr2, G6pdx, Trp53, Haus6, Ctbp2, Dnajc9, Uhrf1, Plk4, Pfkl, Rgs19, Shisa5, Cip2a, Atm, Itgb4, Gar1, Fkbp10, Foxc2,
Aspm, ADSS, Prim1, Nme4, Sh3bgrl, Bdnf, Cdca8, Srm, Exo1, Kif20a, Ugdh, Selenoh, Cdc6, Siva1, Prdx4, Tes, Sfpq, Arl4c, Carhsp1, Ywhaq, Srsf1, Aprt, Npc2, Tpbg, Cmtm3,
Sp3, Hk2, Ccna2, Cyfip1, Ezh2, Rad50, Anp32a, Tacc3, Mdfic, Flnb, Il18rap, Smc4, Topbp1, Pola1, Areg, Myc, Sec61a1, Cpt1a, Rfc5, Sri, Emp3, Gmnn, Srsf2, Lxn, Rfc3,
Mcm4, Nek2, Met, Gclm, Fkbp11, Txndc5, Rad51, Chaf1b, Plaur, Ccnb1, Pnn, Cxcl12, Prps1, Pold2, Lasp1, Mis18bp1, Grk6, Grem2, Nfya, Wee1, Pold1, Mki67, Fstl1, Kif22, St6gal1,
Xpo1, Bcat1, Brca1, Msh2, Zmynd8, Rrbp1, Rad1, Cdca7l, Fignl1, Hat1, Hells, Prps2, Sowahc, Smc6, Srsf9, Litaf, Fen1, Cers2, Myh9, Wdr43, Fosl1, Mre11a, Celf4, Wipf1, Id1,
Nrp1, Asap1, Pgf, Bub1, Coro1c, Sp1, Rasa1, Srsf7, Sox4, Cdc20, Cggbp1, Cks1b, Mcm2, Sdc4, Kpnb1, Ext1, Ckap2, Cdk1, Tmpo, Rcc1, Cdca4, Nucleolin, Ccnf, Tk1, Ndc80,
Tspan4, Serpine1, Tyms, Col18a1, Mad2l1, Iqgap1, Ddit4, Ruvbl2, Arpc1b, Itpr1, Usp1, Rfc4, Elovl5, Kif23, Cd44, Serpinf1, Timp1, Col3a1, Trim59, Apaf1, Hnrnpab, U2surp, Casp8ap2, Cadm1, Kctd12,
Rcl1, Efnb2, Shmt1, Ak2, Anln, Asf1b, Pgd, Tpgs2, Sfxn1, Ttk, Mcm3, Hmga2, Tagln2, Zfp326, Tle1, Tpm1, Mgat2, Ube2t, Fxyd5, Kif4, Piga, Top2a, Ckap5, Slc1a4, Srsf10

Gene set: MGS270 Murine prim myotube 18h diff v 0h diff GSE10424
Study: GSE10424
